Gene list: Fedratinib (hydrochloride hydrate)_NCI-H1573
Species: Homo sapiens
Database: Harmonizome dataset Tahoe Therapeutics Tahoe 100M Perturbation Atlas
Description: Fedratinib (hydrochloride hydrate) perturbation in NCI-H1573 cell line (Tahoe Therapeutics)
Set type: drug perturbation
Association: gene-drug perturbation associations by differential expression of gene following drug perturbation
Measurement: gene expression by RNA-seq

Increased expression (100):
- ACTG1 (actin gamma 1)
- GAPDH (glyceraldehyde-3-phosphate dehydrogenase)
- ASPH (aspartate beta-hydroxylase)
- GPRC5A (G protein-coupled receptor class C group 5 member A)
- LDHA (lactate dehydrogenase A)
- EGFR (epidermal growth factor receptor)
- LMO7 (LIM domain 7)
- PABPC1 (poly(A) binding protein cytoplasmic 1)
- SDC4 (syndecan 4)
- PCBP2 (poly(rC) binding protein 2)
- ENO1 (enolase 1)
- DSPP (dentin sialophosphoprotein)
- BZW1 (basic leucine zipper and W2 domains 1)
- LAMC2 (laminin subunit gamma 2)
- EIF4A2 (eukaryotic translation initiation factor 4A2)
- ARRDC3 (arrestin domain containing 3)
- TPT1 (tumor protein, translationally-controlled 1)
- CPE (carboxypeptidase E)
- PHLDA1 (pleckstrin homology like domain family A member 1)
- LOC112694756 (uncharaterized LOC112694756)
- HDLBP (high density lipoprotein binding protein)
- GNPDA1 (glucosamine-6-phosphate deaminase 1)
- CD55 (CD55 molecule (Cromer blood group))
- ZKSCAN1 (zinc finger with KRAB and SCAN domains 1)
- PATJ (PATJ crumbs cell polarity complex component)
- AHNAK (AHNAK nucleoprotein)
- FAM13A (family with sequence similarity 13 member A)
- ANXA2 (annexin A2)
- EIF4B (eukaryotic translation initiation factor 4B)
- MYL6 (myosin light chain 6)
- HSP90AB1 (heat shock protein 90 alpha family class B member 1)
- OGA (O-GlcNAcase)
- PGK1 (phosphoglycerate kinase 1)
- RPLP0 (ribosomal protein lateral stalk subunit P0)
- LAMB3 (laminin subunit beta 3)
- DSCAM (DS cell adhesion molecule)
- B2M (beta-2-microglobulin)
- MCL1 (MCL1 apoptosis regulator, BCL2 family member)
- CYP24A1 (cytochrome P450 family 24 subfamily A member 1)
- AKAP13 (A-kinase anchoring protein 13)
- RPS4X (ribosomal protein S4 X-linked)
- AKAP9 (A-kinase anchoring protein 9)
- SPAG9 (sperm associated antigen 9)
- CSDE1 (cold shock domain containing E1)
- TPM3 (tropomyosin 3)
- RAD21 (RAD21 cohesin complex component)
- CANX (calnexin)
- EEF2 (eukaryotic translation elongation factor 2)
- DOCK5 (dedicator of cytokinesis 5)
- EGR1 (early growth response 1)
- P4HA1 (prolyl 4-hydroxylase subunit alpha 1)
- ARL6IP1 (ARL6 interacting reticulophagy regulator 1)
- SPDYA (speedy/RINGO cell cycle regulator family member A)
- PPFIA1 (PPFI scaffold protein A1)
- FZR1 (fizzy and cell division cycle 20 related 1)
- PJA2 (praja ring finger ubiquitin ligase 2)
- ANKRD17 (ankyrin repeat domain 17)
- P4HB (prolyl 4-hydroxylase subunit beta)
- NPAS2 (neuronal PAS domain protein 2)
- DYNC2I1 (dynein 2 intermediate chain 1)
- FTH1 (ferritin heavy chain 1)
- POTEF (POTE ankyrin domain family member F)
- SFTPA2 (surfactant protein A2)
- RPS6KA3 (ribosomal protein S6 kinase A3)
- HNRNPA1 (heterogeneous nuclear ribonucleoprotein A1)
- IGF1R (insulin like growth factor 1 receptor)
- PTPRJ (protein tyrosine phosphatase receptor type J)
- ZNF638 (zinc finger protein 638)
- EIF1 (eukaryotic translation initiation factor 1)
- BNIP3L (BCL2 interacting protein 3 like)
- MYL12A (myosin light chain 12A)
- PDXDC1 (pyridoxal dependent decarboxylase domain containing 1)
- APLP2 (amyloid beta precursor like protein 2)
- N4BP2L2 (NEDD4 binding protein 2 like 2)
- JUN (Jun proto-oncogene, AP-1 transcription factor subunit)
- SAMD4A (sterile alpha motif domain containing 4A)
- TRAPPC9 (trafficking protein particle complex subunit 9)
- RBM25 (RNA binding motif protein 25)
- RBPJ (recombination signal binding protein for immunoglobulin kappa J region)
- AGAP1 (ArfGAP with GTPase domain, ankyrin repeat and PH domain 1)
- TTC3 (tetratricopeptide repeat domain 3)
- LAMA4 (laminin subunit alpha 4)
- ZBTB20 (zinc finger and BTB domain containing 20)
- VCL (vinculin)
- HERC4 (HECT and RLD domain containing E3 ubiquitin protein ligase 4)
- PTMA (prothymosin alpha)
- RPL4 (ribosomal protein L4)
- BIRC6 (baculoviral IAP repeat containing 6)
- ELF3 (E74 like ETS transcription factor 3)
- FOS (Fos proto-oncogene, AP-1 transcription factor subunit)
- CSNK1E (casein kinase 1 epsilon)
- RNF169 (ring finger protein 169)
- BAIAP2L1 (BAR/IMD domain containing adaptor protein 2 like 1)
- FNBP1L (formin binding protein 1 like)
- IQGAP1 (IQ motif containing GTPase activating protein 1)
- RPL23 (ribosomal protein L23)
- CBL (Cbl proto-oncogene)
- KPNB1 (karyopherin subunit beta 1)
- CALM1 (calmodulin 1)
- RABGEF1 (RAB guanine nucleotide exchange factor 1)

Decreased expression (100):
- ERO1A (endoplasmic reticulum oxidoreductase 1 alpha)
- NAMPT (nicotinamide phosphoribosyltransferase)
- STAT1 (signal transducer and activator of transcription 1)
- HSPA5 (heat shock protein family A (Hsp70) member 5)
- RPS2 (ribosomal protein S2)
- RUNX1 (RUNX family transcription factor 1)
- SMAD3 (SMAD family member 3)
- SLC7A11 (solute carrier family 7 member 11)
- PDIA3 (protein disulfide isomerase family A member 3)
- SP100 (SP100 nuclear body protein)
- RPLP1 (ribosomal protein lateral stalk subunit P1)
- GPHN (gephyrin)
- DNAJC3 (DnaJ heat shock protein family (Hsp40) member C3)
- HIVEP2 (HIVEP zinc finger 2)
- TXNRD1 (thioredoxin reductase 1)
- ELL2 (elongation factor for RNA polymerase II 2)
- GPC6 (glypican 6)
- RPS24 (ribosomal protein S24)
- MYOF (myoferlin)
- DTNA (dystrobrevin alpha)
- SEC61G (SEC61 translocon subunit gamma)
- TRA2A (transformer 2 alpha homolog)
- NFE2L2 (NFE2 like bZIP transcription factor 2)
- OSMR (oncostatin M receptor)
- NFKB1 (nuclear factor kappa B subunit 1)
- RPL37A (ribosomal protein L37a)
- RAP1B (RAP1B, member of RAS oncogene family)
- KYNU (kynureninase)
- ERRFI1 (ERBB receptor feedback inhibitor 1)
- MCTP1 (multiple C2 and transmembrane domain containing 1)
- AP2B1 (adaptor related protein complex 2 subunit beta 1)
- MORF4L2 (mortality factor 4 like 2)
- EIF2AK2 (eukaryotic translation initiation factor 2 alpha kinase 2)
- TENT2 (terminal nucleotidyltransferase 2)
- CSNK1A1 (casein kinase 1 alpha 1)
- HELZ (helicase with zinc finger)
- CCNK (cyclin K)
- ADNP (activity dependent neuroprotector homeobox)
- TMEM165 (transmembrane protein 165)
- SLMAP (sarcolemma associated protein)
- ANKRD37 (ankyrin repeat domain 37)
- BBX (BBX high mobility group box domain containing)
- OGT (O-linked N-acetylglucosamine (GlcNAc) transferase)
- PLSCR1 (phospholipid scramblase 1)
- LRP1B (LDL receptor related protein 1B)
- MATR3 (matrin 3)
- ARL5B (ARF like GTPase 5B)
- BZW2 (basic leucine zipper and W2 domains 2)
- USP53 (ubiquitin specific peptidase 53)
- RPS23 (ribosomal protein S23)
- TNRC6A (trinucleotide repeat containing adaptor 6A)
- FTL (ferritin light chain)
- RPLP2 (ribosomal protein lateral stalk subunit P2)
- NOP58 (NOP58 ribonucleoprotein)
- TAF1D (TATA-box binding protein associated factor, RNA polymerase I subunit D)
- CAPZA2 (capping actin protein of muscle Z-line subunit alpha 2)
- TBC1D22A (TBC1 domain family member 22A)
- HERC3 (HECT and RLD domain containing E3 ubiquitin protein ligase 3)
- BRD2 (bromodomain containing 2)
- ANKRD12 (ankyrin repeat domain 12)
- H1-0 (H1.0 linker histone)
- MXD1 (MAX dimerization protein 1)
- EIF2A (eukaryotic translation initiation factor 2A)
- IER3 (immediate early response 3)
- RPL6 (ribosomal protein L6)
- SLC25A26 (solute carrier family 25 member 26)
- TMEM39A (transmembrane protein 39A)
- PNPT1 (polyribonucleotide nucleotidyltransferase 1)
- GOLGA4 (golgin A4)
- MAP4K5 (mitogen-activated protein kinase kinase kinase kinase 5)
- KIAA1217 (KIAA1217)
- KDM6A (lysine demethylase 6A)
- SLC38A1 (solute carrier family 38 member 1)
- TFG (trafficking from ER to golgi regulator)
- SLCO4A1 (solute carrier organic anion transporter family member 4A1)
- RNF24 (ring finger protein 24)
- CDKN2A (cyclin dependent kinase inhibitor 2A)
- PPTC7 (protein phosphatase targeting COQ7)
- UPP1 (uridine phosphorylase 1)
- RNF145 (ring finger protein 145)
- USP3 (ubiquitin specific peptidase 3)
- GORASP2 (golgi reassembly stacking protein 2)
- ARL8B (ARF like GTPase 8B)
- DMTF1 (cyclin D binding myb like transcription factor 1)
- BABAM2 (BRISC and BRCA1 A complex member 2)
- SENP5 (SUMO specific peptidase 5)
- KCMF1 (potassium channel modulatory factor 1)
- IFI6 (interferon alpha inducible protein 6)
- SPPL3 (signal peptide peptidase like 3)
- PTBP2 (polypyrimidine tract binding protein 2)
- ATP2A2 (ATPase sarcoplasmic/endoplasmic reticulum Ca2+ transporting 2)
- DENR (density regulated re-initiation and release factor)
- PTPRD (protein tyrosine phosphatase receptor type D)
- RBM26 (RNA binding motif protein 26)
- RPS16 (ribosomal protein S16)
- ARID4B (AT-rich interaction domain 4B)
- AP3S1 (adaptor related protein complex 3 subunit sigma 1)
- DYRK1A (dual specificity tyrosine phosphorylation regulated kinase 1A)
- TMSB10 (thymosin beta 10)
- PMP22 (peripheral myelin protein 22)
